BA-65-YU25_1uM
Homo sapiens, Harmonizome dataset NIBR DRUG-seq U2OS MoA Box Gene Expression Profiles

Dose=1uM, 5-Methyl-2-(2',4'-dichloro-3'-methylanilino)phenylacetic acid, Cyclooxygenase-2 Inhibitors targeting PTGS2 (Novartis, 23642285)

Link: https://pubchem.ncbi.nlm.nih.gov/compound/23642285
Set type: drug perturbation
Association: gene-drug perturbation associations by differential expression of gene following drug perturbation
Measurement: gene expression by RNA-seq

Increased expression (2):
NT5DC2, TRAP1

Decreased expression (1):
PARP6
